NRIP3
Homo sapiens, Harmonizome dataset LINCS L1000 CMAP CRISPR Knockout Consensus Signatures

nuclear receptor interacting protein 3.  (NCBI Entrez Gene Database, 56675)

Link: https://ncbi.nlm.nih.gov/gene/56675
Set type: gene perturbation
Association: gene-gene associations by differential expression of gene A following perturbation of gene B
Measurement: gene expression by L1000 assay

Increased expression (249):
MAP7, DEGS1, CDC20, FASN, SLC3A1, TBL1X, BASP1, RAPSN, TPSAB1, SPRED2, SLC37A4, TXLNA, EML3, TMEM158, CXCL9, CLGN, VCAM1, DPYSL2, NVL, STK26, CIT, DDAH1, GNA11, TOX3, ABCC4,
MFHAS1, ARID1A, ZBTB18, COL4A3, INSIG1, PLCB3, ZBTB20, SYNE1, HOXC10, SKIC2, NOTCH2, LGR4, PTP4A2, CCL19, ACSM3, CBX5, RXRA, AKR1B1, FADS1, CCDC92, PRKCZ, IGFBP1, MAZ, CTBP2, CPB1,
KANK2, MPRIP, KRAS, APMAP, PRRC2A, HOXC6, NPY, PTK2B, VARS1, KIF5B, LBR, DYNLL1, SIDT2, RPS4Y1, EIF3B, ABCA2, BCL7B, CCNF, RACGAP1, MYBL1, PRKAR1A, DKFZP586I1420, COMP, DVL1, ACADVL,
INPP5A, MACROD1, EFHD2, MAP3K5, RAP2A, CDC42EP3, FEN1, SLC4A2, TSPYL5, KAZN, PCP4, SMARCA4, CD8A, TSPAN4, INTS1, QPCT, PLXNB2, NAA40, AMIGO2, TYMS, NSMF, IPO9, ARHGAP22, BCAT2, RPRD2,
LSS, LGR5, DGKZ, TLN1, CTNND1, MRPL12, FXYD2, DNM1, FAM149A, CDC7, TMEM106C, CDC25B, LRFN4, ADARB1, TBCD, CD81, DNMT1, RERE, TBC1D16, DPM3, SPON2, PKD1, STK25, ABHD2, HLA-DQB2,
SUZ12, PTMS, NAV2, TEX30, ZFP36L1, NOTCH1, PKN1, SH3BGRL, DNAJB14, SIRT3, NUCKS1, PHACTR2, PSD3, MICAL2, TARDBP, PLD3, CENPT, NBPF10, MEST, WT1, LMNB2, MIOS, OTUD3, SQLE, RNF19B,
PFKM, TSC2, SMTN, SPOCK1, SUCO, PXDC1, CROCCP2, LDOC1, TIMP3, PNPLA6, SIKE1, GALNT11, NELFB, SCD, MAPKBP1, YKT6, AGRN, LMNA, ATG4B, LTBP2, UBE2M, ATP1B1, PRUNE2, SLCO4C1, CYFIP2,
MTCL1, PDGFC, CPSF1, KCND3, EPS15, SMAD7, TRIM28, KLK2, NUSAP1, SOCS2, HGSNAT, SMYD3, CBX6, GTPBP1, HMGB3, LAMA5, HMGN4, AKR7A2, SLC38A1, C2CD5, KCNN2, MAGED1, TSPAN12, OSBPL8, MCOLN1,
SSX2IP, ENPP1, CDK8, NOTCH2NLA, GRAMD4, ANKRD10, FAM13A, SUV39H1, NUMA1, KLK3, ZNF580, DENND4B, RNPS1, HMGB2, IRX5, PPM1B, RAB13, SREBF2, RHOB, CD320, ANXA6, DBF4, TUBGCP3, PAXIP1, KEAP1,
GLS, CTSZ, PIK3R1, SLC22A3, PDE10A, ZBTB7A, NAPA, PRKACB, GZMK, CDK13, SLC7A5, DACH1, EMP3, CYP39A1, ATMIN, RBBP8, AEBP1, TFAM, ELOVL6, CCDC85B, CD9, HAUS3, FAM53B, PLA2G7

Decreased expression (250):
CXCL8, SLPI, IFI27, PI3, AKR1B10, TNFSF10, CA2, MAL, ANXA1, FABP5, ATF3, ABLIM1, IFIT3, FABP4, F2RL1, MT1F, MT1X, MYBPC1, CXADR, MT1E, IFIT1, KLK10, H2AC6, SPRR3, MT1G,
MT1H, MT1HL1, KRT6A, TM4SF1, CNTN1, FCGBP, S100A7, RGCC, CLIC5, PMAIP1, ISG20, FXYD3, ANXA3, S100A9, PDE4B, CSTA, MT2A, LGALS3BP, FABP7, KLF6, HSPD1, EMP1, ANXA2P2, MX1, AK4,
DEFB1, DOK5, OXA1L, KRT17, KRT13, RSL1D1, DHRS9, GPRC5A, BTG3, MAB21L2, MED6, SERPINB1, LGALS13, TNNC1, TACSTD2, MECOM, SFRP1, CXCL2, ME2, SERPINB5, YIPF5, MTUS1, CLTB, CEACAM1, CLCA4,
DDX21, EIF2S3, ID3, TAGLN2, ERAP2, MUC5AC, ASS1, CLEC2B, LAMP3, LRRN3, IFI16, C3, IL1R2, RBMS1, ADAMTS5, SSBP2, PADI2, IFI44, STOM, IL1RN, BHLHE41, PTHLH, CD93, OPHN1, SPRR1B,
IFI44L, LY6D, ACKR3, CDKN1A, AKR1C3, EDN3, NEBL, PLIN3, ACTA2, SLC4A4, DSG3, OASL, AKAP12, MYO1C, REEP5, TP53I3, POLDIP2, MME, CFI, CD55, DAXX, TCN1, LAMA2, PLA2G2A, SP110,
OAS2, RAB11FIP1, TFRC, HSP90AA1, RBM34, SPRR1A, SLN, EGR2, FZD6, RGS10, KRT5, SRPX2, THBD, WFDC2, LTF, AGPS, SST, OXTR, RALB, PITX3, COL15A1, ANOS1, POPDC3, EIF5, LGALS4,
CTSS, DKK1, CCL20, SERPINA3, SSPN, GYPC, F3, SAMD9, TRIM16, PLAUR, PHF11, H2BC5, MVP, TRIM22, TMEFF1, TSPAN1, FDX1, LY96, TXN, CXCL1, CH25H, RELB, KRT6B, NOLC1, STMN2,
CTTN, FHL1, GALNT12, ETHE1, MX2, ADM, EGFL6, CRK, EIF5A, ATP6V1H, TSPAN8, TSPAN3, IL6, SERPINB8, CD53, MCL1, NRCAM, CDCA4, GCNT3, ISG15, FGFBP1, S100A8, SAT1, CLDN10, CIAO2B,
PLSCR1, MAFF, SLC6A14, HBB, MRPL18, COX4I1, HIGD1A, CHMP2B, HOMER1, NCF2, JPT1, RPP14, ASAP1, SPINK5, RNASET2, KRT23, ADPRM, TMPRSS4, TTN, TXNL1, ITGA6, POSTN, CXCL5, SERPINB9, MXRA5,
IL15, ATP1A2, TREM1, TMEM140, OAS1, COX5B, CRYAB, TGFBR2, RIPK2, ELL2, SH3GLB1, DEFB4A, S100A2, SLC12A2, SCNN1A, BTG2, WDR7, EIF3K, IKBKE, ARHGEF6, CD59, GNA13, ELF1, CHEK2, COMMD10
